# Genes Up-Regulated In HD Vs Control iPSCs After 100 D Of Differentiation GSE109534

Organism: Mus musculus
Source: Enrichr library HDSigDB Mouse 2021
Set type: gene signatures collected for Huntington's disease research
Resource: https://www.hdinhd.org/

Genes (148):
- Acat2 (acetyl-Coenzyme A acetyltransferase 2)
- Acly (ATP citrate lyase)
- Aldoc (aldolase C, fructose-bisphosphate)
- Alg10 (ALG10 alpha-1,2-glucosyltransferase)
- Alyreffm7 (Aly/REF export factor family member 7)
- Atp8b3 (ATPase, class I, type 8B, member 3)
- Brd8 (bromodomain containing 8)
- Brpf1 (bromodomain and PHD finger containing, 1)
- Bst2 (bone marrow stromal cell antigen 2)
- Bud13 (BUD13 homolog)
- Ccdc163 (coiled-coil domain containing 163)
- Ccdc9 (coiled-coil domain containing 9)
- Ccnf (cyclin F)
- Cdc20 (cell division cycle 20)
- Cdca2 (cell division cycle associated 2)
- Cdca5 (cell division cycle associated 5)
- Cdca8 (cell division cycle associated 8)
- Cdh23 (cadherin related 23 (otocadherin))
- Cdk11b (cyclin dependent kinase 11B)
- Cdt1 (chromatin licensing and DNA replication factor 1)
- Cep152 (centrosomal protein 152)
- Cep85 (centrosomal protein 85)
- Clk3 (CDC-like kinase 3)
- Cnot12 (CCR4-NOT transcription complex subunit 12)
- Col9a1 (collagen, type IX, alpha 1)
- Cpne1 (copine I)
- Ctnnbl1 (catenin, beta like 1)
- Cxxc1 (CXXC finger protein 1)
- Cyb561d1 (cytochrome b-561 domain containing 1)
- Cyb561d2 (cytochrome b-561 domain containing 2)
- Cyth2 (cytohesin 2)
- Daxx (Fas death domain-associated protein)
- Ddx11 (DEAD/H box helicase 11)
- Ddx39a (DEAD box helicase 39a)
- Dhcr24 (24-dehydrocholesterol reductase)
- Dhps (deoxyhypusine synthase)
- Dmac2 (distal membrane arm assembly complex 2)
- Dph2 (DPH2 homolog)
- Dtl (denticleless E3 ubiquitin protein ligase)
- Elk1 (ETS transcription factor ELK1)
- Ess2 (ess-2 splicing factor)
- Exosc5 (exosome component 5)
- Fam162b (family with sequence similarity 162, member B)
- Fam72a (family with sequence similarity 72, member A)
- Fdft1 (farnesyl diphosphate farnesyl transferase 1)
- Fdps (farnesyl diphosphate synthetase)
- Fkbp4 (FK506 binding protein 4)
- Foxred1 (FAD-dependent oxidoreductase domain containing 1)
- Frmd4b (FERM domain containing 4B)
- Gps2 (G protein pathway suppressor 2)
- Gucd1 (guanylyl cyclase domain containing 1)
- H2ac12 (H2A clustered histone 12)
- H2ac13 (H2A clustered histone 13)
- H2ac19 (H2A clustered histone 19)
- H2ac22 (H2A clustered histone 22)
- H2ac23 (H2A clustered histone 23)
- H2ac4 (H2A clustered histone 4)
- H2aj (H2J.A histone)
- H2bc18 (H2B clustered histone 18)
- H2bc6 (H2B clustered histone 6)
- H3c13 (H3 clustered histone 13)
- Habp4 (hyaluronic acid binding protein 4)
- Hdgfl2 (HDGF like 2)
- Hinfp (histone H4 transcription factor)
- Hjurp (Holliday junction recognition protein)
- Hmgcs1 (3-hydroxy-3-methylglutaryl-Coenzyme A synthase 1)
- Hmx1 (H6 homeobox 1)
- Hnrnpl (heterogeneous nuclear ribonucleoprotein L)
- Hspa2 (heat shock protein family A (Hsp70) member 2)
- Impdh2 (inosine monophosphate dehydrogenase 2)
- Iqgap3 (IQ motif containing GTPase activating protein 3)
- Kcnab3 (potassium voltage-gated channel, shaker-related subfamily, beta member 3)
- Khdrbs3 (KH domain containing, RNA binding, signal transduction associated 3)
- Kif22 (kinesin family member 22)
- Kif23 (kinesin family member 23)
- Kif2c (kinesin family member 2C)
- Klc4 (kinesin light chain 4)
- Klf2 (Kruppel-like transcription factor 2 (lung))
- Kmt5a (lysine methyltransferase 5A)
- Mcm2 (minichromosome maintenance complex component 2)
- Mcm5 (minichromosome maintenance complex component 5)
- Mcm7 (minichromosome maintenance complex component 7)
- Mdc1 (mediator of DNA damage checkpoint 1)
- Men1 (multiple endocrine neoplasia 1)
- Mos (Mos proto-oncogene, serine/threonine kinase)
- Mvk (mevalonate kinase)
- Myo19 (myosin XIX)
- Ncapd3 (non-SMC condensin II complex, subunit D3)
- Nek2 (NIMA (never in mitosis gene a)-related expressed kinase 2)
- Nol6 (nucleolar protein family 6 (RNA-associated))
- Nop9 (NOP9 nucleolar protein)
- Nr4a2 (nuclear receptor subfamily 4, group A, member 2)
- Odf2 (outer dense fiber of sperm tails 2)
- Orc6 (origin recognition complex, subunit 6)
- Paf1 (Paf1, RNA polymerase II complex component)
- Pard6a (par-6 family cell polarity regulator alpha)
- Pcdha11 (protocadherin alpha 11)
- Pcsk9 (proprotein convertase subtilisin/kexin type 9)
- Pelp1 (proline, glutamic acid and leucine rich protein 1)
- Per1 (period circadian clock 1)
- Pes1 (pescadillo ribosomal biogenesis factor 1)
- Pla2g3 (phospholipase A2, group III)
- Ppan (peter pan homolog)
- Prc1 (protein regulator of cytokinesis 1)
- Prpf3 (pre-mRNA processing factor 3)
- Psmc3ip (proteasome (prosome, macropain) 26S subunit, ATPase 3, interacting protein)
- Psmd3 (proteasome (prosome, macropain) 26S subunit, non-ATPase, 3)
- Rab33a (RAB33A, member RAS oncogene family)
- Racgap1 (Rac GTPase-activating protein 1)
- Rbm27 (RNA binding motif protein 27)
- Rcn3 (reticulocalbin 3, EF-hand calcium binding domain)
- Rnaseh2a (ribonuclease H2, large subunit)
- Rpl8 (ribosomal protein L8)
- Rtn4rl2 (reticulon 4 receptor-like 2)
- Sack1d (scaffolding CK1 anchoring protein D)
- Sart1 (squamous cell carcinoma antigen recognized by T cells 1)
- Sec24c (SEC24 homolog C, COPII coat complex component)
- Sema7a (sema domain, immunoglobulin domain (Ig), and GPI membrane anchor, (semaphorin) 7A)
- Sf3a1 (splicing factor 3a, subunit 1)
- Sf3a2 (splicing factor 3a, subunit 2)
- Sf3b2 (splicing factor 3b, subunit 2)
- Slc17a7 (solute carrier family 17 (sodium-dependent inorganic phosphate cotransporter), member 7)
- Smtn (smoothelin)
- Spint1 (serine protease inhibitor, Kunitz type 1)
- Spsb3 (splA/ryanodine receptor domain and SOCS box containing 3)
- Sqle (squalene epoxidase)
- Stip1 (stress-induced phosphoprotein 1)
- Stk17b (serine/threonine kinase 17b (apoptosis-inducing))
- Suv39h1 (suppressor of variegation 3-9 1)
- Tacc3 (transforming, acidic coiled-coil containing protein 3)
- Taf5 (TATA-box binding protein associated factor 5)
- Tef (thyrotroph embryonic factor)
- Thop1 (thimet oligopeptidase 1)
- Ticrr (TOPBP1-interacting checkpoint and replication regulator)
- Tomm40 (translocase of outer mitochondrial membrane 40)
- Topbp1 (topoisomerase (DNA) II binding protein 1)
- Tpx2 (TPX2, microtubule-associated)
- Trim28 (tripartite motif-containing 28)
- Trmt1 (tRNA methyltransferase 1)
- Tti2 (TELO2 interacting protein 2)
- Tulp3 (TUB like protein 3)
- Tut1 (terminal uridylyl transferase 1, U6 snRNA-specific)
- Ube2c (ubiquitin-conjugating enzyme E2C)
- Ube2s (ubiquitin-conjugating enzyme E2S)
- Ulbp1 (UL16 binding protein 1)
- Wdr62 (WD repeat domain 62)
- Wdr74 (WD repeat domain 74)
- Wnt5b (WNT family member 5B)

Study: GSE109534
